Organism: Mus musculus
Source: Enrichr library TF Perturbations Followed by Expression
Set type: genes differentially expressed after knockdown, knockout, mutation or overexpression of the named gene
Resource: http://www.ncbi.nlm.nih.gov/geo/

Up-regulated or higher (367):
Ppp2r1a, Mcrip1, Mdm2, Tnnc1, Polr2g, Vbp1, Sgk1, Hcfc1r1, Sparc, Rbbp4, Tagln, Myh9, Psme4, Nap1l1, Myo10, Pld3, Pgk1, Ptges3, Atp6v0e2, Inhba, Ahcyl1, Unc119b, Rpl7, Pcbp2, Cstb,
Pip5k1a, Clic4, Acta1, Hspd1, Cyb5r3, Rbm17, Uqcrc1, Sox2, Bhlhe40, Ywhaq, Kpna2, Fabp3, Copz1, Atp6v0b, Ppp1cb, Psap, Actr10, Bex4, Eif3b, Aplp2, Cfl1, Ywhaz, Ctnna1, Srp14, Sgpl1,
Nono, Aars1, Esd, Cnn1, H2az1, Ldha, Hspe1, Slc20a1, Fxr1, Hdgf, Plp2, Hnrnpl, Csde1, Rnf181, Capns1, Cited2, Perp, Col4a1, Ctsl, Atp6v1d, Alas1, Gltp, Retreg2, H3f3b, Me1,
Calm2, Igf2bp1, Rac1, Sun2, Taf10, Ran, Dnaja3, Fdft1, NR1I4, Arpc1b, Plaur, Ss18, Hnrnpdl, Glud1, Gnai2, Atp6v0d1, Utp4, Noct, Atp6v1a, Tpi1, Arhgdib, Midn, Actg2, Cebpb, Ier3,
Ssrp1, Hdlbp, Sqstm1, Efna3, Mpc2, Timp1, Gabarapl1, Pdk3, Nfyb, Arpc2, Cd164, Cldn6, Isg15, Fasn, H3f3a, Foxl1, Aprt, Ppp2r5a, Bex1, Tuft1, Col4a2, Chd4, Psma6, Cnot1, Krt17,
G3bp2, Ezr, Rnf4, Ubl3, Cox5b, Uchl1, Colgalt1, Prnp, Ppp1r18, Cldn4, Psmb5, Arf1, Psmc6, Sdhd, Csnk1a1, Pou5f1, Actg1, Igf2, S100a6, AMD1P2, Pigq, Mapk14, Ubc, Vps35, Jund,
Hspa5, Ptma, Hsph1, Egr2, Ctsb, Drg1, Acta2, Timm17a, Hbegf, Fcf1, Surf4, Dppa2, Hnrnpa2b1, Igfbp6, Llgl1, Plk2, Anxa2, Spp1, Ccn2, Atxn10, Ckb, Atp6v1g1, Nrap, Junb, Csrp1,
Ddx19a, Pdgfa, Anxa5, Mfge8, Eif1, Nae1, Gspt1, Naca, Mapk6, Jade1, Grn, Itgb1, Kif22, Vasp, Cox6c, Gpx1, Scpep1, Cdk2ap1, Chchd3, Sgip1, Anxa1, Golga7, Psmd11, Ifi30, Cyba,
Eif3d, Slc4a7, ADSS, Ctsd, Txnrd1, Ptp4a1, Eif3m, Rars1, Sat1, Arhgdia, Atp1a1, Cd9, U2af2, Bak1, Retreg1, Tob1, Kmt5c, Hgs, Cdc16, Slc25a1, Phb2, B2m, Slc30a3, Slc25a4, Mt3,
Fam120a, Atp5f1a, Pcbp1, Anxa3, Egr1, Erh, Cystm1, Tram1, Akap12, Tbrg1, Plin2, Chmp4b, Eif4a1, Psmd3, Pnp, Nppb, Eif4a3, Maged1, Hmgcs1, Gng5, Rbbp7, Coro1c, Vamp8, U2af1, Morf4l1,
Snrpe, Ywhab, Bsg, Dusp2, Septin9, Atp6v1b2, Crct1, Slc25a17, Gtf2e2, Dusp9, Uqcrb, Rnf149, Mdh2, Psmb2, Cbfb, Dsp, Akr1a1, Id2, Usf1, Arl2bp, Actc1, Ddx3x, Vcp, Anapc11, Slc25a39,
Cdk1, Prkar1a, Nr2f6, Fscn1, Ass1, Dbi, Laptm4a, Etf1, Rnasek, Fth1, Ppif, Wbp1, Pla2g7, Itpk1, Ndufs2, Hif1a, Atp5po, Psmd7, Idi1, Elovl5, Sp3, Rbm8a, Zmiz2, Rhob, Vcl,
Dnajb6, Sct, Tmem37, Arpc3, Basp1, Slc12a2, Ei24, Copb2, Fads1, Dpf2, Ppp1cc, Nes, Gabarap, Sfn, Pmel, Calu, Dynll1, Ctsa, Rdx, Crabp2, Cpe, Ptms, Atp6v0c, Rpl3, Lypla2,
Smpd1, Ube2s, Gsk3a, F3, Anp32b, Ogdh, Pawr, Rpa1, Abce1, Tnpo2, Cs, Nisch, Rab8a, Lgals1, Igfbp2, Cog6, Ranbp1, Eif3c, Litaf, Top1, Emp1, Ogfr, Get3, Hspa8, Calm1,
Ssr2, Gtpbp4, Tceal9, Ppp4c, Htra1, Atp1b3, Cavin1, Tapbp, Rnf26, Dnmt3a, Htt, Ube2n, Ybx3, Hspg2, Ap2m1, Eif4a2, Sqle

Down-regulated or lower (191):
Csrp2 Bmp7 Sf3b6 Syt8 Coa3 Fbxo15 Ndufb8 Pkm Ndufb2 Atox1 Lsm4 Rps12 Ndufa2 Rpl5 Sprr1b Mrps24 Sprr2e Utf1 Cpne3 S100a10 Atp5if1 Msh2 Dnajc8 Adh5 Maf1
Rps28 Bdnf Uqcr11 Rpl28 Gh Tsc22d1 H3c2 Eef1a1 Phgdh Ndufb6 Trim28 Hnrnpm Rpl34 Marchf5 Hmgb2 Ybx1 Ndufs5 Hint1 Slc7a7 Dcaf13 Rps7 Polr2k Hspa9 Rps6 Tspan4
Mpp1 Phc1 Yipf4 Pmm1 Pip5k1c Cnpy2 Ubb Hsp90ab1 Rps23 Banf1 Ddah2 Snu13 H2az2 Xpo7 Gjb3 Sugt1 MT2A Uqcrq GGTA1P Laptm5 Pcbd2 Cisd1 Uqcr10 Rps24 Rps4x
Recql5 Snrnp25 F11r Ckap2 Ndufa7 Rps26 Tpt1 Rabac1 Rpl19 Vps28 Cops3 Hsp90aa1 Chrac1 Mrpl23 Ash2l Cdkn1c Nop10 Srsf5 Podxl Rpl6 Sod1 Psmb6 Rack1 Syngr1 Eef1b2
Ddit4 Atp5mk Park7 Grk6 Dmtn Snrpd2 Tmem223 Eed Gldc Sf3b5 Phldb2 Tmsb10 Eef2 Mafk ADH1A Snrpc Gstt2 Cars1 Lars1 Rps10 Tuba1b Ltb4r1 Rplp1 Prdx1 Ndufc1
Rpl41 Prim1 Glrx3 Klf5 Tuba1a Sinhcaf Rpl7a Nucleolin Stmn1 Chchd10 Sox11 Mybl2 Rps27a Dtymk Hmgn1 Rpl8 Krt8 Ndufa11 Ldhb Cks1b Fgf4 Rps19 Rplp0 Ndufs6 Rpl37
Apoe Rpl13 Zmat3 Snrpg H2ac6 Cdc123 Gsta4 Bax Pnrc2 Id3 Timm13 Rps3 Mrps18b Tuba1c Abcf1 Rpl13a Rps2 Znrf4 Cox7b Nr0b1 Hat1 Pdha1 Itm2a Pdk1 Krt18
Hk1 Ltbp4 Gtf2f2 Ppia Dscaml1 Sars1 Itm2b Cox7c Egfl8 Zfp42 Rpl36 Cdc20 Snhg1 Rpl10a Dmwd Cd24a

Gene set: SRF MUT MOUSE GSE1948 CREEDSID GENE 1399
Study: GSE1948
